# Topors Suppressor Higher-Order Organization GSE134623 1

Organism: Mus musculus
Source: Enrichr library RNAseq Automatic GEO Signatures Mouse
Set type: genes differentially expressed between conditions of a GEO RNA-seq study

Up-regulated or higher (250):
Kpna1, Mtrr, H2bc18, Rad51ap1, Sdad1, Eif1ad, H4c18, Abcb1a, Cox5a, Abcb1b, Commd1, Ccnb1, Rpl26, Bub1, Ugcg, Cyp20a1, Serpine2, Timcc, Ska3, Dbf4, Pex19, Mcm10, Lgals1, Tpm4, Gm18303,
Klra5, Rpl11, Fbxo5, Tacc3, Fam78b, Npepps, H2ax, Hmga2, Mims1, Arhgap19, Metap1, Diaph3, Atp6v1f, Knop1, Sprr1a, Oip5, Ap1s2, H4c12, Rad51b, Ndc80, Plod1, Arhgap6, Spdl1, Top2a, Mfn1,
Eif5a2, Gen1, H2ac8, Csrp2, Madd, Selenoh, Tln2, Smc4, Bud23, Cstb, H4c6, Knl1, Ppih, Las1l, Mlf1, Mgst3, Gm7334, H2ac12, RP24-560O24.2, Heatr1, Scoc, Cdc42ep5, Polq, Spc24, Sigirr,
Hilpda, Rps27rt, Mif, Rpl27-ps3, Maff, Rpl37a, Ascc3, Pi4k2b, D630039A03Rik, Gm14117, Gm45062, H2az1, Spag5, Mttp, Ube2m, Eif4ebp2, Mcm3, Klhl1, Lamb1, Naa38, Pbk, Naa50, Rassf6, Eya2, Nras,
Tfrc, Nsl1, Pax8, Zwilch, Sh2d1b1, Plac8, Nudt17, Galnt7, Nde1, Nt5e, H4c11, H2ac6, Mrpl53, Polr1c, H3c7, Dtwd1, Ubac2, Ccbe1, Plk1, Inpp4b, Actg1, Gm2606, Cd44, Apex1, Pls1,
Ly6c1, H1f5, Cox7c, Mrpl19, Mtpn, H2bc14, Atp6v1g1, Optn, Nudcd1, Tlcd3a, Cdca5, Egln2, Melk, C1galt1c1, Lamc2, Cldn6, Peg10, Aimp2, Gimd1, Rnf128, H2ac11, Med28, Klra6, Ctps1, Sec24d,
Vgf, Parpbp, Cep55, Dynlt3, Zfp345, Snap25, Btc, Gm9794, Nfkb2, Apaf1, Pnp, Abcb6, Nusap1, Vars1, H2ac7, Cmpk1, Atp10a, Tusc2, Gcat, Klk8, Atp2b1, Socs5, Prc1, Gja1, BC055324,
Odc1, Ciao2b, Dlgap5, Flt1, Aig1, Arhgdig, Rpl27, Lig3, Ercc6l, Hycc1, Traip, Nup85, Sfxn5, Efcab5, Cdc45, H4c2, Mrpl15, Otud6b, 6030458C11Rik, H2bc13, Mki67, Kif14, Rad18, Nrbp1, Mmd,
Ybx3, Uaca, Arf2, Asf1b, Plat, Rnaseh2c, Dera, Mcpt8, Rpl15-ps6, H2ac4, Actr1b, Mapk6, Tmem183a, Dennd11, Ttf2, Zfp969, Tmem97, Ifrd2, Trpa1, Tpx2, Dkc1, H4c9, Mastl, Rpl8, Pigf,
Tmx1, H4c4, Racgap1, Haspin, Slc20a1, H2ac23, H2ac18, Ddx39a, H3c10, Kif20b, H3c3, Kif11, Bora, Abcc2, H2ac20, Rcor1, Unc13b, Clcn5, H2ac15, Klra4, H2ac13, Dcaf7, Vsig1, Gfus, Kif4

Down-regulated or lower (250):
Ptprh, Glis2, Cyp4f14, Ssxb16, Lancl3, Sptssb, Lrp1, Fgfrl1, Pitpnc1, Aldob, Serpinb6b, Cx3cl1, Mmp11, Rbp1, Fhod3, D630003M21Rik, Rtn4rl1, Tomm34, Amt, Tshz2, Syne1, Dab2, Auts2, Ppy, Slc43a2,
Marcksl1, Cacna1h, Osbpl6, Errfi1, Clstn2, Fam171b, Apol10b, Pax2, Veph1, Dipk1b, Sox5, Pfkfb3, Robo2, C1qtnf1, Gpr153, Tmem45a, Pyroxd2, Hivep3, Agap2, Pcdhga7, Arhgap20, Rorc, Mrgpre, Pah, Cyp4f15,
Trpv3, Alpl, Gpt2, Shank2, Tmem53, Pla2g2d, GM9747, Tmem25, Inmt, Ift122, Hpx, Plppr1, A930018M24Rik, Hmgcs2, Itpkb, Tmem86a, Mx2, Oas1f, Padi4, Copz2, Cyp4a12b, Ttr, Nfatc2, Nceh1, Lama4,
Nrp1, Septin4, Peli3, Lce6a, Cyp2d22, Clec2d, Rhob, Aplp2, Pcdhga9, Lctl, Zfp934, Onecut1, Cux2, Plcl1, Peg3, Asb18, Tnfrsf19, Plxnd1, Cxxc5, Onecut2, Slc8a1, Ptpn5, Rab3il1, Ccn1, Mn1,
Arl4c, Tgfb3, Fam13a, Chrdl1, Fgfr3, Smtnl2, Ifit1, Gstz1, Flrt1, Dao, Pik3r1, A730049H05Rik, Rapsn, Sdr42e1, S100b, C2cd4c, Garem1, Btbd17, Dhrs3, Pde4c, Foxa1, Xdh, Klf15, Abhd14b, Gm10297,
Arhgap36, Aspa, Atoh8, Thbs2, Ncald, Thnsl2, Cnksr3, Cdc42ep2, Myl9, Spp2, Gm18609, Csrnp3, Bdh1, Acox2, Cyp4a12a, Gpld1, Rell1, Nrp2, Tbc1d2b, Enpp5, Aadacl4fm5, Ltbp4, Fbp2, Pdgfc, Dsel,
Ugt2b34, Cfi, Gramd1a, Mims2, App, Slc4a3, Ssbp3, Nhsl2, Hsd17b2, Habp2, Per2, Galns, Notch2, B4galt5, Gm28437, Gnaq, Jag1, Ttll10, Slc23a2, Ager, Cyp17a1, Oas1h, Ccdc112, Clmn, Cym,
Cyp2c53-ps, Dmpk, Colgalt2, Fat4, C1rl, Pitpnm3, Napsa, Slc37a1, Abat, Rapgef4, Ghr, Nkain4, Il18, Gm20517, Pxylp1, Corin, Vps37a, Akr1d1, Topors, Bcl9l, Agt, Cntnap2, Ephx1, Lrtm2, Agxt,
Sobp, Fzd7, Scn9a, Hps4, Eps8l3, Qpct, Gm20431, Pou2af3, Pdzk1ip1, Tmx4, Mylk3, Maob, Gbp9, Cln6, Slc41a3, Dpysl3, Tnr, Adamts7, Slc7a7, BC064078, Pou2af1, Cacna1g, Dach1, Lingo1, Ifi203,
Prtn3, Col27a1, Gm10097, Lrrc32, Acnat2, Gse1, Mdfic, Arrb2, Gsap, Jade1, Adamts1, Irs1, Cirbp, Endou, Abcc6, Dipk2a, Dennd1a, Bco2, Klb, Pipox, A630076J17Rik, B4galt4, Epb41l4b, Scrn1, Dag1

Study: GSE134623
